Organism: Homo sapiens
Source: Harmonizome dataset Tahoe Therapeutics Tahoe 100M Perturbation Atlas
Set type: drug perturbation
Association: gene-drug perturbation associations by differential expression of gene following drug perturbation
Measurement: gene expression by RNA-seq

Increased expression (100):
- ERRFI1 (ERBB receptor feedback inhibitor 1)
- MT2A (metallothionein 2A)
- HIP1 (huntingtin interacting protein 1)
- ITGA5 (integrin subunit alpha 5)
- MT1X (metallothionein 1X)
- COL6A3 (collagen type VI alpha 3 chain)
- HIPK2 (homeodomain interacting protein kinase 2)
- HIF1A (hypoxia inducible factor 1 subunit alpha)
- GLUL (glutamate-ammonia ligase)
- TGFBI (transforming growth factor beta induced)
- TSC22D3 (TSC22 domain family member 3)
- NAV2 (neuron navigator 2)
- FTH1 (ferritin heavy chain 1)
- PIK3R1 (phosphoinositide-3-kinase regulatory subunit 1)
- FAM13A (family with sequence similarity 13 member A)
- NCOA3 (nuclear receptor coactivator 3)
- TOP1 (DNA topoisomerase I)
- PDZD2 (PDZ domain containing 2)
- ZMYND8 (zinc finger MYND-type containing 8)
- FKBP5 (FKBP prolyl isomerase 5)
- TANC2 (tetratricopeptide repeat, ankyrin repeat and coiled-coil containing 2)
- AHNAK (AHNAK nucleoprotein)
- LAMB1 (laminin subunit beta 1)
- GBE1 (1,4-alpha-glucan branching enzyme 1)
- TPST1 (tyrosylprotein sulfotransferase 1)
- PID1 (phosphotyrosine interaction domain containing 1)
- SSBP2 (single stranded DNA binding protein 2)
- SND1 (staphylococcal nuclease and tudor domain containing 1)
- SH3RF3 (SH3 domain containing ring finger 3)
- TXNIP (thioredoxin interacting protein)
- JPH2 (junctophilin 2)
- TRA2A (transformer 2 alpha homolog)
- PRELID2 (PRELI domain containing 2)
- ROBO1 (roundabout guidance receptor 1)
- MT1E (metallothionein 1E)
- SLC2A3 (solute carrier family 2 member 3)
- FLNA (filamin A)
- ABLIM3 (actin binding LIM protein family member 3)
- AVL9 (AVL9 cell migration associated)
- FOXO1 (forkhead box O1)
- SH3BP4 (SH3 domain binding protein 4)
- LDHA (lactate dehydrogenase A)
- TRAM2 (translocation associated membrane protein 2)
- PRKRIP1 (PRKR interacting protein 1)
- FAM20C (FAM20C golgi associated secretory pathway kinase)
- EGFR (epidermal growth factor receptor)
- LOX (lysyl oxidase)
- SOD2 (superoxide dismutase 2)
- ANLN (anillin, actin binding protein)
- PCNX1 (pecanex 1)
- ESYT2 (extended synaptotagmin 2)
- AKAP13 (A-kinase anchoring protein 13)
- MICAL2 (microtubule associated monooxygenase, calponin and LIM domain containing 2)
- MYO1E (myosin IE)
- JARID2 (jumonji and AT-rich interaction domain containing 2)
- GLRX (glutaredoxin)
- TRPM7 (transient receptor potential cation channel subfamily M member 7)
- PALLD (palladin, cytoskeletal associated protein)
- NRXN3 (neurexin 3)
- USP47 (ubiquitin specific peptidase 47)
- POLR2A (RNA polymerase II subunit A)
- DDIT4 (DNA damage inducible transcript 4)
- IL1R1 (interleukin 1 receptor type 1)
- AKAP12 (A-kinase anchoring protein 12)
- NAMPT (nicotinamide phosphoribosyltransferase)
- SDC4 (syndecan 4)
- FOXO3 (forkhead box O3)
- ACSL1 (acyl-CoA synthetase long chain family member 1)
- DUSP12 (dual specificity phosphatase 12)
- TENT2 (terminal nucleotidyltransferase 2)
- PTPRN2 (protein tyrosine phosphatase receptor type N2)
- PER1 (period circadian regulator 1)
- SERPINE1 (serpin family E member 1)
- TNS3 (tensin 3)
- CNOT1 (CCR4-NOT transcription complex subunit 1)
- VPS41 (VPS41 subunit of HOPS complex)
- IL6ST (interleukin 6 cytokine family signal transducer)
- KDM4B (lysine demethylase 4B)
- SCLT1 (sodium channel and clathrin linker 1)
- AFF4 (ALF transcription elongation factor 4)
- PHLDB2 (pleckstrin homology like domain family B member 2)
- YEATS2 (YEATS domain containing 2)
- SLC1A3 (solute carrier family 1 member 3)
- ATP1A4 (ATPase Na+/K+ transporting subunit alpha 4)
- SEC22A (SEC22 homolog A, vesicle trafficking protein)
- UBE2E1 (ubiquitin conjugating enzyme E2 E1)
- RLIM (ring finger protein, LIM domain interacting)
- RUNX1 (RUNX family transcription factor 1)
- AKAP9 (A-kinase anchoring protein 9)
- APOLD1 (apolipoprotein L domain containing 1)
- DGKG (diacylglycerol kinase gamma)
- EMP1 (epithelial membrane protein 1)
- CSNK1A1 (casein kinase 1 alpha 1)
- NEDD9 (neural precursor cell expressed, developmentally down-regulated 9)
- PHC2 (polyhomeotic homolog 2)
- ZBTB16 (zinc finger and BTB domain containing 16)
- BIRC3 (baculoviral IAP repeat containing 3)
- SETD5 (SET domain containing 5)
- FBXO32 (F-box protein 32)
- RHOBTB3 (Rho related BTB domain containing 3)

Decreased expression (100):
IGFBP3, CXCL8, SPARC, HSP90B1, COL1A1, B2M, VIM, ZC3HAV1, TIMP3, HLA-B, SERPINE2, CDH13, COL1A2, EXT1, HSPA5, PSD3, CANX, IL6, HYCC1, CD44, COL6A1, TRIO, SEMA5A, TMSB10, IGFBP7,
MAP1B, GLIS3, GAPDH, CDK6, PRSS23, STC1, CALU, F3, POTEF, MEF2A, PTMA, PDIA3, FTL, KCNMA1, SEMA3A, PDIA6, HLA-C, AGAP1, MARCKS, VEGFC, TPM1, CALR, DCBLD2, EGR1, MAP4K4,
ITGB1, HSP90AA1, YWHAZ, DST, LAMC1, CADM1, ENO1, TMEM158, HLA-A, PHLDA1, ATXN1, PTN, AKT3, S100A10, RAI14, DLG1, CYP1B1, IQGAP1, ITGA2, TUBA1B, S100A6, GNAS, LGALS1, JMJD1C, MMP14,
NUCKS1, FRMD4A, CTSB, VDAC1, ACTR2, NRP1, AFF3, RPS6, PRKCA, TPM4, NALF1, PKM, COL6A2, ZFAND3, PABPC1, SEPTIN7, DKK3, PTPN14, DPYD, TENT5A, SLC4A7, GNB1, IGF1R, P4HA2, SCD

Set: Budesonide_SW 1088
Budesonide perturbation in SW 1088 cell line (Tahoe Therapeutics)
